Organism: Homo sapiens
Source: Harmonizome dataset Tahoe Therapeutics Tahoe 100M Perturbation Atlas
Set type: drug perturbation
Association: gene-drug perturbation associations by differential expression of gene following drug perturbation
Measurement: gene expression by RNA-seq

Increased expression (100):
HSP90AB1, CANX, LDHA, SMAD3, KRT17, NPM1, APLP2, INTS6, AHNAK, PPP1R15A, MYH9, EZR, RPS18, DSPP, HIVEP2, PLEC, INPP4B, ITGA2, HSP90AA1, MCL1, MX1, SEPTIN9, PCLO, APP, ITGA3,
IMMP2L, MBNL2, GPRC5A, ASPH, MUC16, HNRNPA1, RNF213, LMO7, EXT1, SPTAN1, DNAJC5, DSCAM, MYL6, GOLGB1, EIF4B, EXOC4, EGFR, HERC4, NIBAN2, HDAC9, TGM2, AGAP1, FOS, DOCK1, EFNA5,
MYEOV, LOC112694756, SDC4, ASAP2, WNK1, TNFAIP2, NFKBIA, ERRFI1, SOD2, HSPA8, IFIT3, FAM107B, ATXN1, PKM, DOCK5, SIPA1L1, HNRNPDL, SVIL, ANK3, HNRNPA2B1, SAMD4A, EHF, C3, MIDEAS, TPM4,
RAD51B, IFIT2, SKAP2, PHLDA1, SET, FOXP1, AEBP2, DAPK1, PLOD2, NRDC, NUMA1, TBC1D5, TBC1D8, CALR, PLK2, HSPD1, DPYD, BIRC3, H2BC5, PATJ, PDLIM5, CLIC4, BCAS3, FN1, LAMC2

Decreased expression (100):
GAPDH, TPT1, TMSB10, PTMA, RPL35A, RPS6, DLG1, HMGA1, NPEPPS, TSC22D2, EPS8, FAM3C, LY6E, RPL34, WSB1, MT2A, TM4SF1, RPS21, OGA, PRRC2C, GOLGA4, NRIP1, ZFAND3, RBM25, RPLP1,
FUT8, JMJD1C, RPS8, UBE2H, TMSB4X, NUCKS1, SMURF2, RPS19, RPL23, TRIO, RBM39, RPS13, MYO6, KMT2E, LAMA4, SPAG9, S100A6, RPS24, RICTOR, GNAS, CD2AP, MAP3K2, FRMD5, ARID4B, H3-3B,
PHLDB2, B4GALT5, RAB7A, RPL32, UGCG, MARCHF6, H1-0, HSPA5, RPS29, RPL28, HIF1A, RPL37A, B2M, MEF2A, ERC2, SEMA3A, TRA2A, RIOK3, TPI1, RPL36A, TAX1BP1, RAB6A, RPS25, RPL19, NAMPT,
ERO1A, PIK3C2A, RAB1A, HLA-B, PLAU, G0S2, RPS3, PTPN14, PAN3, RPL26, ZNF292, FTL, RPL8, S100A9, RLF, SENP6, IFI27, ARPC2, PARD3, ITCH, RPS5, NDRG1, NIPBL, EIF1, RBPJ

Set: Bestatin (hydrochloride)_Panc 03.27
Bestatin (hydrochloride) perturbation in Panc 03.27 cell line (Tahoe Therapeutics)
